Riluzole hydrochloride_AN3 CA
Homo sapiens, Harmonizome dataset Tahoe Therapeutics Tahoe 100M Perturbation Atlas

Riluzole hydrochloride perturbation in AN3 CA cell line (Tahoe Therapeutics)

Set type: drug perturbation
Association: gene-drug perturbation associations by differential expression of gene following drug perturbation
Measurement: gene expression by RNA-seq

Increased expression (100):
VEGFA, PRKG1, IMMP2L, EEF2, CADM2, HNRNPA1, ACTG1, PDE4D, TNIP1, HMGA2, DBN1, TSHZ2, SRRM2, RPL3, GMDS, TEAD1, TRIO, VIM, EGR1, B3GALT1, SMARCA4, APLP2, GBE1, FRMD6, SIK3,
ARID1A, ZMIZ1, RPL35A, LOC112694756, IGFBP3, NONO, HSPA8, EEF1G, SFPQ, EGFR, FLNA, MYOF, GPC6, RPL11, MGP, MPRIP, AGAP1, CSNK1A1, EIF4H, DOCK1, CEP250, SUPT6H, UBA1, ACIN1, BRD2,
CHD3, AFF4, ATP11A, KPNB1, HNRNPU, IGF2, NAV1, FBXL7, SET, MYH9, SAMD4A, ZNF516, PDE10A, EXT1, OSBPL10, RPL13A, IGF2R, AOPEP, TSC22D1, MAP4K4, NOLC1, FLNB, MTUS1, LPP, LOXL2,
RPS4X, CTBP2, NUMA1, MAP1B, MSRB3, TRAPPC9, ZFHX3, DCAF8, MAD1L1, CTIF, JUN, NCOR2, RPL37, EWSR1, LTBP3, KDM4C, EXOC4, TMSB10, RPL35, MACF1, OS9, GUK1, HNRNPD, SERPINE2, RERE

Decreased expression (100):
- GAPDH (glyceraldehyde-3-phosphate dehydrogenase)
- HSPA5 (heat shock protein family A (Hsp70) member 5)
- ZNF292 (zinc finger protein 292)
- PDIA3 (protein disulfide isomerase family A member 3)
- MED13L (mediator complex subunit 13L)
- MKLN1 (muskelin 1)
- HSP90B1 (heat shock protein 90 beta family member 1)
- UBC (ubiquitin C)
- MEST (mesoderm specific transcript)
- ARL6IP1 (ARL6 interacting reticulophagy regulator 1)
- SBF2 (SET binding factor 2)
- QKI (QKI, KH domain containing RNA binding)
- BTBD3 (BTB domain containing 3)
- MEOX2 (mesenchyme homeobox 2)
- PEG10 (paternally expressed 10)
- TNPO1 (transportin 1)
- TPK1 (thiamin pyrophosphokinase 1)
- CSDE1 (cold shock domain containing E1)
- RAD21 (RAD21 cohesin complex component)
- NAMPT (nicotinamide phosphoribosyltransferase)
- TOP2A (DNA topoisomerase II alpha)
- SCAF11 (SR-related CTD associated factor 11)
- MAP4K5 (mitogen-activated protein kinase kinase kinase kinase 5)
- HMGB2 (high mobility group box 2)
- DIAPH3 (diaphanous related formin 3)
- PDIA6 (protein disulfide isomerase family A member 6)
- HIF1A (hypoxia inducible factor 1 subunit alpha)
- HMGB1 (high mobility group box 1)
- ERO1A (endoplasmic reticulum oxidoreductase 1 alpha)
- RBPJ (recombination signal binding protein for immunoglobulin kappa J region)
- TAF1D (TATA-box binding protein associated factor, RNA polymerase I subunit D)
- MKI67 (marker of proliferation Ki-67)
- PJA2 (praja ring finger ubiquitin ligase 2)
- NFIA (nuclear factor I A)
- MATR3 (matrin 3)
- CANX (calnexin)
- PUM2 (pumilio RNA binding family member 2)
- TFG (trafficking from ER to golgi regulator)
- RBM39 (RNA binding motif protein 39)
- SMAP1 (small ArfGAP 1)
- USP3 (ubiquitin specific peptidase 3)
- VEZT (vezatin, adherens junctions transmembrane protein)
- FAF1 (Fas associated factor 1)
- YWHAZ (tyrosine 3-monooxygenase/tryptophan 5-monooxygenase activation protein zeta)
- PIAS1 (protein inhibitor of activated STAT 1)
- RPS23 (ribosomal protein S23)
- TM9SF3 (transmembrane 9 superfamily member 3)
- CKAP5 (cytoskeleton associated protein 5)
- RAB1A (RAB1A, member RAS oncogene family)
- MAP4 (microtubule associated protein 4)
- UBE2K (ubiquitin conjugating enzyme E2 K)
- G2E3 (G2/M-phase specific E3 ubiquitin protein ligase)
- SMCHD1 (structural maintenance of chromosomes flexible hinge domain containing 1)
- PPP1CB (protein phosphatase 1 catalytic subunit beta)
- GOLGA4 (golgin A4)
- PABPC1 (poly(A) binding protein cytoplasmic 1)
- RTN4 (reticulon 4)
- DLG1 (discs large MAGUK scaffold protein 1)
- PELI1 (pellino E3 ubiquitin protein ligase 1)
- PRKDC (protein kinase, DNA-activated, catalytic subunit)
- SCD (stearoyl-CoA desaturase)
- RYBP (RING1 and YY1 binding protein)
- TRA2A (transformer 2 alpha homolog)
- KLHDC10 (kelch domain containing 10)
- CTNNA1 (catenin alpha 1)
- WTAP (WT1 associated protein)
- MIB1 (MIB E3 ubiquitin protein ligase 1)
- RPLP1 (ribosomal protein lateral stalk subunit P1)
- FGFR2 (fibroblast growth factor receptor 2)
- ZEB1 (zinc finger E-box binding homeobox 1)
- HP1BP3 (heterochromatin protein 1 binding protein 3)
- TMEM123 (transmembrane protein 123)
- CCNI (cyclin I)
- DENND4C (DENN domain containing 4C)
- RPS2 (ribosomal protein S2)
- ECT2 (epithelial cell transforming 2)
- KMT2C (lysine methyltransferase 2C)
- KMT2E (lysine methyltransferase 2E (inactive))
- PPP2CA (protein phosphatase 2 catalytic subunit alpha)
- NUCKS1 (nuclear casein kinase and cyclin dependent kinase substrate 1)
- IRF2BP2 (interferon regulatory factor 2 binding protein 2)
- RPS27A (ribosomal protein S27a)
- MARCHF6 (membrane associated ring-CH-type finger 6)
- MIS18BP1 (MIS18 binding protein 1)
- GAS2L3 (growth arrest specific 2 like 3)
- CD2AP (CD2 associated protein)
- PDIA4 (protein disulfide isomerase family A member 4)
- UBE2B (ubiquitin conjugating enzyme E2 B)
- MNAT1 (MNAT1 component of CDK activating kinase)
- RPS12 (ribosomal protein S12)
- RBM25 (RNA binding motif protein 25)
- MON2 (MON2 regulator of endosome-to-Golgi trafficking)
- SLC25A36 (solute carrier family 25 member 36)
- ATP13A3 (ATPase 13A3)
- NT5C2 (5'-nucleotidase, cytosolic II)
- BRAF (B-Raf proto-oncogene, serine/threonine kinase)
- ENAH (ENAH actin regulator)
- ELOVL5 (ELOVL fatty acid elongase 5)
- REV3L (REV3 like, DNA directed polymerase zeta catalytic subunit)
- RNF145 (ring finger protein 145)
